Top2A Rationale Strategies Aggressive GSE64771 3
Mus musculus, Enrichr library RNAseq Automatic GEO Signatures Mouse

Study: GSE64771
Set type: genes differentially expressed between conditions of a GEO RNA-seq study

Up-regulated or higher (250):
9930111J21Rik2, AA986860, Abcb5, Acot2, Acp3, Adgrg2, Adnp, Aebp2, Aldh1l2, Alg5, Amd-ps3, Amt, Anp32b, Arg1, Arhgap44, Arl4a, Arsg, Asns, Atf7ip, Brca2, Brd4, C5ar2, Cald1, Ccdc122, Cd2ap,
Cdc14a, Cdrt4, Cdyl, Chad, Chdh, Cibar1, Cnot6l, Col16a1, Cpeb2, Creb5, Crtap, Crybg2, Cxcl13, Cxcl15, Dhrs9, Dnah11, Dnttip2, Dync2li1, Ebf1, Eda2r, Eif5b, Epdr1, Erc2, Fam3c, Fam98b,
Fgd1, Fmo2, Foxo1, Fus, Fzd7, Gar1, Gatad2b, Gm10254, Gm10259, Gm11249, Gm12291, Gm12469, Gm13413, Gm14231, Gm14303, Gm14308, Gm14584, Gm14633, Gm14681, Gm15464, Gm15542, GM15662, Gm15750, Gm15899, Gm20708,
Gm21596, Gm2574, Gm37988, Gm4202, Gm4617, Gm4968, Gm5138, Gm5539, Gm5575, Gm5845, Gm5931, Gm6136, Gm6158, Gm6311, Gm6560, Gm6829, Gm6863, Gm7299, Gm7783, Gm8355, Gm9379, Gm9531, Gm9742, Gm9797, Gpa33,
Gprc5a, Grb7, Gstcd, H2ac23, H3f3c, Hlcs, Hmgn5, Ift70b, Igfbp5, Il33, Itih5, Kank4, Kansl2-ps, Kif2a, Kif5c, Klf13, Klf5, Krabd3, Krt19, Krt78, Lars2, Ldaf1, Lgi3, Lipe, Lmo4,
Lrrn3, Ly75, Lyar, Macc1, Maf, Man2a1, Map2, Map6, Mapk13, Mbnl3, Mex3a, Mme, Mrip-ps, Mta1, Mybbp1a, Naa15, Neb, Nmd3, Noa1, Nop14, Nr1d1, Nr1h5, Nrn1, Ntn1, Ovgp1,
Pabpc1, Pcbp2, Pde1a, Pdgfc, Pgk1-rs7, Pitrm1, Pkd1l1, Plekhs1, Plxna1, Pof1b, Pom121, Ppid, Ppp2r2a, Prickle2, Prkar2b, Prkg2, Prpf3, Prrc2a, Prxl2a, Ptbp2, Ptgr3, Pxylp1, Qser1, Rad1, Rap1gap2,
Rbm33, Rfx7, Rnf225, RP23-325D10.3, RP24-447D19.3, Rpf1, Rpl10a-ps1, Rpl14-ps1, Rpl17-ps8, Rpl17-ps9, Rpl30-ps10, Rpl5, Rps12l1, Rps3a3, Rtraf-ps, Runx3, Scnn1a, Sec24a, Sec24b, Selenot, Sema3c, Setd6, Sh3d19, Sh3kbp1, Simc1,
Sinhcaf, Slc12a8, Slc44a3, Slc7a11, Slc7a1, Smarcc1, Smc6, Snhg16, Sohlh1, Sox4, Sqor, Srrm1, Stambp, Sycp1, Taf15, Taf9, Tbx18, Tcerg1, Tead1, Tenm4, Tent5a, Tet2, Tfap2a, Tfcp2l1, Thg1l,
Thsd7a, Tma16, Tmed2b, Tmem38b, Tns4, Togaram2, Trf, Trim44, Trim59, Tspan5, Ttc23l, Txndc16, Ubqln2, Upp1, Urah, Wasl, Wbp11, Wnt5a, Ybx3, Zfp101, Zfp354c, Zfp36l2, Zfp37, Zfp386, Zmiz2

Down-regulated or lower (250):
Steap1, Gm10053, Med28, Cox17, Cab39l, Smim14, Ccs, Polr2l, Dcaf11, Tmem37, Asb1, Gale, Micos13, Ldhd, Ndufb7, Ppp1r14b, Ndufv1, Tmx2, Ndufb10, Ufd1, Nop10, Ehbp1l1, Tgm2, Zfp185, Ltbp1,
Acsl1, Junb, Gpx4, Hmox2, Tmbim6, Kif13b, Napepld, Fzd4, Gstp1, Pla1a, Pcsk7, Sir2l1, Sdf2, Pdlim2, Cstb, Qsox1, Lcn12, Ndufa8, Prdx5, Itpa, Plekhg4, Psmd10, E2f2, Uqcr10, Slc25a12,
Cope, Gm7336, Cav2, Slc31a2, Tmem205, Mpnd, Mien1, Atp5pf, Gm8730, Psmb10, Rell1, Cox5a, Txnrd2, Gsta1, Tspan4, Galnt2, Romo1, Fmc1, Ndufc1, Ifitm1, Folr1, Tgm5, Itsn1, Pfkfb2, Pak6,
Rpl27-ps3, Entpd4, Atp5mc3, Nebl, H4c6, Sdf2l1, Ciapin1, Trabd, Cyb561, Ndufb8, Rabac1, Greb1, Hspa1a, Neu1, H4c18, Ndufa2, Ldlr, Gdpd2, Ndufa7, Pgpep1, Atp5f1e, Slc25a10, Cox8a, Pla2g15, Efemp2,
H4c1, Apip, Ndufc2, Spp1, S100a13, Tnfaip8, Ncapd2, Gm4294, Scgb2a2, Yipf1, Spon1, Nr2f6, Fgf1, Atg4a, Nans, Mindy3, Tspo, Ufc1, Abcb1a, Cdk2ap2, Nudt22, Rab25, Taldo1, Tspan14, Gsn,
Chp1, Epn3, Fgb, Tmem132a, Abo, Dpp3, Usp50, Ndufs8, Yif1a, Cav1, Cdkn2c, Nherf1, Grhpr, Grn, Egln2, Cadm2, Usp20, Gm8797, Fbxo2, Slc15a3, Saraf, Mpc2, Papss2, Ehf, Asap3,
Ak1, Atp6v0e, Sgms2, Gm28539, Tnfrsf1b, Apof, Tsc22d3, Chchd2, Atg4d, Inmt, Lpcat4, Atp5mg, Adcy9, Pax6, Ifi35, Ifi27, Msrb1, S100a1, Tsen34, Piwil4, Mrpl4, Gm9794, Vps13c, Cdcp3, Ndufa11,
Atp6v1g1, Sh3pxd2a, Il34, Mgrn1, Postn, Ndrg3, Gck, Chpf2, Rilp, Ppp2r5b, H2-D1, Ndufb6, Vamp8, Sap18b, Vps26c, Acsbg1, Arsa, Rpl15-ps3, Stim1, Itm2c, Arhgap31, Sidt2, Tmprss6, H2ac18, Fau,
Psmb4, H2-T27, Rubcn, Sytl1, Ndufaf5, Rab1b, Smarcd3, Bad, Foxj1, Rassf3, Gmppb, Cox7a2, Rps21, Ctsd, Lamtor4, Tmem62, Mgst3, Tmem258, Rhob, Hid1, Chchd10, Tusc3, Shc1, Cyc1, Epn2,
Psca, Got1, Sec14l2, H4c8, Ntan1, Sdhb, Fam120b, Atp5mf, H4c11, Tmbim4, Hopx, Hexim1, Lynx1, Acsl5, Gpx3, Atp5po, Sdhd, Uqcrc1, BB114814, Plcb3, Atp5me, Hp, Shisa5, Csad, Dynlt1f
